FOXP1 OE HUMAN GSE51382 CREEDSID GENE 1471 UP
Homo sapiens, ChEA3 benchmark signatures

Content: genes that go up after a single transcription factor is knocked out, knocked down or overexpressed (GEO study)

Genes (366):
TMEM69, UBE2L6, VDAC1, PMAIP1, USP1, CCL17, HAT1, PSMC1, ODC1, DHX9, RPS26, RPL13AP6, EEF1B2, CMTM6, VASP, TTF2, UHRF1, EIF4A1, NFKBIZ, NCAPG, CCR7, PHB2, ARRDC3, XIST, ETFA,
NME1, MALAT1, GRB2, SNRNP25, MARCKS, KPNA2, CCL3, MIS18BP1, LMNB1, IER5, ATP5MC3, PCLAF, TMSB10, NHP2, COMMD8, COTL1, RPS28, ATP5PO, HNRNPC, PSMA4, FDPS, NDUFS2, LSM6, MORF4L1, PTENP1,
UBE2N, RAN, ATP5MC1, CKS2, SOD1, RPS13, GTF2H3, HNRNPA0, CDCA2, HMGN3, MYCBP2, NUTF2, NDUFC1, KPNB1, EIF3M, SMNDC1, OXA1L, WDR83OS, SH3KBP1, BCAT1, PSMA6, MT-ND6, STAT1, AP1S2, FABP5,
LSM2, NACA4P, RPL5, CCL5, DDX21, DUT, TMEM97, EIF3I, LASP1, GSTP1, MRPL3, MT-ND2, SUMO2, FTL, MTHFD2, EID1, BCLAF1, TOP1, PRDX1, SHCBP1, ADSL, CHCHD1, ZBED2, TPM4, DHFR,
CLIC1, CCNG1, HNRNPK, TRMT5, PSMA1, NBPF20, NIBAN1, HNRNPA1L2, CPNE3, MRPS24, CAT, TNFAIP3, NOP56, NIFK, IFI30, SF3B1, CNTRL, EIF4A3, CCT2, NUSAP1, HSP90AA1, ID2, ORC6, GTF2H2C, CD58,
ALYREF, RHOA, MCOLN2, RBL2, MT-CO3, MT2A, GNG10, CD44, ARPC3, TRIM22, RPL39, ASPM, EVI2A, BOLA3, CCL22, SNHG16, BCAR3, GABARAP, EIF3K, TRIM59, HLA-B, STAG2, ANKRD36, HVCN1, SLC38A1,
CAMKK2, CBX3, TUBB, HNRNPH1, PSMB9, SLC25A5, UBC, H1-2, PSME1, MELK, RPL22L1, CWC15, ZRANB2, HIGD2A, NSA2, MRPS33, SMC3, TAP1, TDP2, SYNCRIP, HMGN2, HLA-E, RBM25, PRPF40A, DAP3,
PPIG, LTA4H, EIF1AX, ISCU, TOP2A, NABP1, IQGAP1, DAPP1, HSPA8, CCND2, LAP3, BZW1, GAS5, MCM3, CYP51A1, RESF1, RPL28, NCAPD2, ANP32E, CCT6A, CAPZB, ARPC5, CAPZA1, GTF3C6, PPP1CA,
NUCLEOLIN, SRGN, NFKBIA, MREG, NPM1, PRKAR1A, NOA1, FCHSD2, EIF2S3, TOMM20, QARS, APEX1, SRSF2, RPL27, RECQL, BHLHE40, ATP5ME, DUSP5, RFTN1, NSMCE1, MSMO1, TAGLN2, SEC61B, SNRPF, ZNF217,
ENTPD1, RPL14, PALM2AKAP2, EIF3D, UQCRFS1, BID, PPA1, SERBP1, SRP19, NUCKS1, IPO7, ST3GAL5, CD83, EZR, ZMAT3, NDUFA1, DYNLL1, FBXO5, PCBP1, ATP5PF, CDC123, FAM107B, TNFSF4, SNHG8, PDLIM1,
LYPLA1, HMGB2, TMEM184C, RPS8, FEN1, SNHG6, VAMP8, TAF1D, DCTPP1, NDUFA13, S100A4, FRG1, IDI1, CYB561A3, MRPS21, MRPL36, MT-ATP6, SEPTIN6, EIF2A, TSTD1, NDUFAB1, LY86, CCNA2, HMMR, NCF2,
SETP4, RBBP7, RRM2, RACGAP1, RBX1, ACTR2, HK1, YBX1, TUBA1B, BIRC3, CTSS, SLBP, CHD4, PSME2, MEF2A, DEPDC1B, ADNP, ATP6AP2, ARHGEF3, NOP58, TBCA, RPL24, ANP32B, GPX1, FAM111B,
APOBEC3B, RPL26L1, ANXA6, EIF3CL, MTIF2, SLC25A6, NAP1L1, SET, COX8A, TMBIM4, ACAT2, TUBA1C, YWHAB, DECR1, PSMB8, C1QBP, MOB1A, ANKRA2, ANXA2P2, JUND, MALT1, IFI16, VRK2, NUP107, SSRP1,
PSMA7, SNX10, GBP1, ARL6IP5, PSMG1, DDIT4, SETD1B, HSPD1, RPS9, COX5A, EEF2, EIF4B, TPR, SF3B6, BZW2, NAE1, CRIP1, HMGN1, RBM3, HADHA, COX6C, HSP90AB1, KARS1, CD86, APOBEC3G,
RPL6, USP10, SYNE3, SQOR, SUPT16H, WASHC4, PTPRC, UBE2C, MT-ND3, ANP32A, GPX4, COXFA4, CBX5, TCF4, ARMC1, NDUFB5
